Organism: Homo sapiens
Source: Enrichr library RummaGEO DrugPerturbations 2025
Set type: genes differentially expressed after treatment with a drug or compound
Resource: https://rummageo.com/

Up-regulated or higher (614):
ACAD11, CISH, CD28, PPFIA4, PIK3R5, PLEKHM1, GRAMD4, GOLGA8B, CCR9, MBOAT2, ADAM22, DDX3Y, DENND5A, SERINC5, IRF9, CUX1, ANOS1, GPR155, DGKA, P2RX5, CTHRC1, CFTR, RASSF4, PRUNE2, STAT5A,
SMAP2, RGPD3, TMEM63A, TRIM5, CADPS, POLG2, APOBEC3C, INPP4B, ALDOC, CTSH, CALCOCO1, STIM1, RASA3, TMEM106A, ATP10D, NRN1, SLC5A3, HERC6, RNASET2, TXLNB, DEFA4, APLN, PECAM1, ATL3, SRY,
FAM241A, WDR19, KCNAB2, RAB4A, ZNF761, PDK3, RASGRP3, ITGAL, MARCHF9, NEDD9, ADGRG1, PRKCE, FKBP5, SLC35E3, GIT2, GABBR1, ARAP1, KLHL3, PYHIN1, CNN2, CASTOR1, TRAF5, SKAP1, PDLIM5, PDE7A,
HACE1, PRKCH, STN1, KLLN, ANKRD50, ARHGAP18, IRF2, VNN2, SLFN12L, RUNX3, ZNF44, FBXO25, PRKAR2A, TNFSF10, SOCS6, CD99, P2RX4, PITPNC1, ADARB2, SCART1, VPS33A, FAM228B, AGBL2, TMEM200A, ARHGEF6,
ITK, ISG20, STK10, USP20, LTBP3, KDM4B, ACSF3, PLCL2, AKAP7, BCL9L, UTY, OXNAD1, TRIM66, ORAI1, ZNF558, TLR9, CTSS, CYP2D7, ST6GAL1, LZTS1, GM2A, EIF3H, C13orf46, TTR, ANKRD33B,
EPHX2, ERVH48-1, ZNF814, ADGRA2, PIK3C2B, SEPTIN9, PLEC, AOAH, LITAF, LHX4, CLEC16A, SP140L, TRANK1, ACSL5, RPL30, IRF1, TBC1D22B, VPS26B, FGD5, RCAN3, PARP14, IFIT2, DNASE1, OAS2, RETREG1,
CD53, CLSTN3, CDH4, FBLN5, IKZF3, DDX60L, ADAMTS1, PDE9A, CCDC146, ZNF664, MICAL3, TRERF1, TNRC6B, TCIRG1, KDM7A, LIMD1, FAM90A11, NLRP1, OR14J1, RAD52, ADAMTS6, ABLIM1, GRK5, MON2, ADAMTS10,
ANKZF1, CD58, USF3, ARAP2, LRRK1, LDHA, SEC31B, SLC18A2, AVIL, DPYD, ATF7IP2, OGT, TNIP1, PPIL3, S1PR1, BBS2, CASP10, RAB11FIP1, STAT4, VPS13C, TMEM26, AKAP13, AMPH, SNX19, VSIR,
IRAK4, ZSCAN18, CASP4, STAMBPL1, OXR1, ALOX5AP, NAIP, CD48, CLEC2D, APOBEC3H, LRIG2, CAPRIN2, CASP8, PTGDR2, BIN2, PCDHA6, STX2, KDM5D, PLEKHB1, EDEM1, TUSC3, CARD11, CLSTN1, SPACA9, BTG2,
PAG1, APOBEC3F, TDRD9, FER, CHFR, BNIP3, EFHC1, RIPOR2, NLRC5, CD244, ZNF211, ARID3B, MSI2, SYCP2, XPNPEP2, MORC4, DCAF5, GSC, NABP1, SMIM3, GAB2, KLHL6, WIPF1, COPB2, CD96,
LRRC37A2, RAB37, EPAS1, MYO1B, SEMA4D, PMP22, MDM4, CREB3L2, C2CD2, GIMAP2, TSKS, SYNE1, MPZ, KLKB1, DCHS1, SLC25A45, SEC14L1, CLIC5, TNKS, SSH2, NFATC1, RHOF, RNLS, PTGER4, AACS,
ARL17B, PHYKPL, GAB3, BMF, AMOT, NID2, RNF144A, RGS6, CD247, BATF, ZSCAN30, SIPA1L3, PPP1R3E, PRDM8, TREML2, PACSIN1, MLXIP, CYP4V2, TMEM65, LDLRAD4, VPS35L, TTLL3, SERPINF1, HNRNPA1, PON1,
MAST4, LCP2, FASN, LPIN1, PCSK7, JAK1, PFKFB2, GSDMB, TMEM254, ICOS, SIDT1, ADGRA3, CHST12, NPIPB2, DAZAP2, TRIM56, PTGER2, ST3GAL6, ACOX1, ZNF418, RDH10, PTPRA, DDX23, RGS3, PLXNA4,
GLIPR1, CYTH1, IFT172, SPTA1, KDM3A, CCDC92, TRIM22, CBX5, IPCEF1, CFLAR, P2RX1, PLCB2, HOXB3, ETS2, PDPK1, OAS1, DSCAM, ADGRE5, PABIR3, APOBEC3G, ELF4, NUDT7, JAM3, CYP2U1, HEMK1,
CLEC1B, GPCPD1, RBM5, OGA, TBC1D4, TSPYL5, GIMAP6, STAT2, PIK3R6, PNKD, PSMA8, ETS1, NDST3, CD69, COTL1, ZC3H6, INTS6L, RASGRP1, USP43, BMPR2, FYCO1, SERPINB1, ZNF585B, BCL2, IFIH1,
KCNK1, TNRC6C, DDHD1, ZNF391, FBXW8, GASK1A, SYNE3, CPLX1, RGPD6, FZD6, ESYT2, ZNF655, RNF130, ARHGEF3, PGGHG, PCNX2, FREM1, BOD1L1, LAPTM5, ST3GAL5, RNF213, SQOR, ZNF587, TLE3, PFKFB3,
CCDC88B, UBASH3B, ALPK1, RPL6, RAB5B, STAG3, FAM110C, SLC4A4, TESPA1, BCL2A1, KCTD1, MBD5, KIAA0319L, RBL2, VAMP5, RASSF3, SYT1, BTN3A2, MYO5C, INPP4A, ATOSA, IL16, MAP2K6, RBM43, BFSP2,
GCSAM, HLA-B, CASP1, NFKB1, STAT3, TBC1D1, SRSF5, SCN8A, MUC4, KANK1, SKIC3, NDN, KDM4C, PTK2B, SPTBN2, TPT1, ATP8A2, DNAH17, ATXN1, BTN3A1, PARP15, CFH, BIN1, MIPOL1, SLFN13,
EPSTI1, FCMR, TPST2, SOCS2, ITGA1, PIK3R1, PHF11, ZNF215, PRKCA, GLUL, TMEM229B, CLK4, SLC6A20, SCGB3A1, L3MBTL1, CARD8, CHST11, PCYT1B, CDON, CD84, P2RX7, MEAK7, TAGAP, CD27, CEP95,
FBXO32, NLRP4, ARRB1, GABRA5, LMO2, MGAT5, PLIN2, CTSK, ACSL1, ZNF605, AK4, TRIM8, PCGF2, MSL3B, FBLN2, GOLGA3, SOAT2, GPR68, TSPOAP1, ARSG, DISP3, PCDH10, HIVEP3, TTC39B, RTP4,
ST3GAL1, RSRP1, PLEKHA2, VPS37B, ZNF518B, DUSP6, CYP20A1, IGBP1, DNAJB6, SMIM24, RASSF2, GYPC, TNFSF8, OSBPL5, GNPTAB, MLLT3, PCDHB4, NCKAP1L, IKBKB, ATP10A, CAPN5, OFD1, NDRG1, OPTN, IQGAP2,
RALB, VAV3, ERN1, TSPAN7, P4HA1, GUCY1A1, STAT6, RAC2, SLC9C1, CES3, ENTPD4, LAX1, PLAAT4, KLF9, ATG2B, MED28, NUMB, C4orf33, USP9Y, NOPCHAP1, YPEL5, GPR157, DOCK8, DHX58, GRAP2,
LONP1, ZNF615, SP100, SORL1, TBC1D3L, CD37, AMPD3, PNMA2, ADAM19, DOCK11, CPNE3, RASAL1, ZNF160, EIF4B, TIRAP, AFF3, ASIC1, CYFIP2, XAF1, CHI3L2, EXOC7, MYOM2, SHISA2, MANBA, UGP2,
FBN1, CD79A, PCSK4, ZNF154, ZNF827, P2RY10, TRIM52, NPIPB5, BCL2L11, FHIT, NKAIN3, ACOT9, IQSEC1, MYT1L, KAT2B, TRAF3IP3, ANKRD13A, PRKCB, HDAC7, DGLUCY, ATP7A, EFCAB14, MDK, SULT1B1, DDX17,
CORO2A, CFAP44, TMEM132D, ATXN7L1, SYNJ2, RGPD2, RSAD2, ETV6, SLC46A3, NFATC2, PAWR, RGPD1, ZNF548, FMNL3

Down-regulated or lower (1575):
AAGAB, AARS1, ABCA5, ABCF1, ABI1, ABT1, ACAA2, ACBD6, ACOT7, ACSL3, ACTL6A, ACTN1, ADAM15, ADAM9, ADAMTS17, ADARB1, ADIPOR1, ADNP2, ADO, ADRM1, ADSL, ADSS2, AEN, AFG2B, AFG3L2,
AFMID, AGBL5, AGPS, AHCTF1, AHCYL1, AHSA1, AIF1, AIFM1, AIMP2, AIRIM, AK1, AK2, AKAP1, AKAP12, AKIRIN1, AKR1C3, AKT1S1, ALAS1, ALDH18A1, ALDH1B1, ALDH3A2, ALDH9A1, ALG3, ALG5, ALG8,
ALKBH8, AMOTL1, ANKS6, ANP32A, ANP32B, ANP32E, ANXA1, ANXA2, ANXA7, AP1G1, AP1S1, AP2B1, AP3B1, AP4E1, APBB1IP, APBB2, APEX1, APLP2, APP, AQR, ARCN1, ARF4, ARFRP1, ARHGAP11A, ARHGAP19,
ARHGAP23, ARHGEF10, ARHGEF11, ARHGEF39, ARHGEF40, ARK2C, ARL4A, ARL4C, ARL6IP1, ARPC1A, ARPC5L, ARPP19, ARPP21, ASAP2, ASF1A, ASS1, ATAD2, ATAD5, ATF4, ATF5, ATIC, ATL2, ATP11C, ATP13A3, ATP1B3,
ATP2A2, ATP5F1A, ATP5F1C, ATP5F1E, ATP5IF1, ATP5MC1, ATP5MC3, ATP5MF, ATP5PF, ATP5PO, ATP6V0A1, ATP6V0B, ATP6V1B2, ATP6V1E1, ATRAID, ATRN, ATXN10, ATXN1L, AUNIP, AURKA, AURKB, AUTS2, AVL9, B3GAT1, B4GALT2,
B4GALT5, BACH2, BAG2, BAG6, BAMBI, BANF1, BAZ1A, BAZ1B, BCCIP, BCHE, BCL11A, BEND3, BEX3, BICD2, BIVM, BLOC1S2, BMERB1, BMS1, BOLA3, BRI3BP, BRIX1, BTBD3, BTBD6, BTN3A3, BUB1,
BUB1B, BUB3, BUD23, BYSL, C12orf75, C15orf61, C17orf58, C17orf75, C1QBP, C21orf58, C5orf22, CA8, CABLES2, CACHD1, CACUL1, CALB2, CALCOCO2, CALM1, CALU, CAMSAP2, CANX, CBR1, CBX1, CCDC144A, CCDC47,
CCDC50, CCDC86, CCHCR1, CCNA2, CCNB1, CCNB2, CCNE1, CCNE2, CCNJ, CCNQ, CCPG1, CCT2, CCT3, CCT4, CCT5, CCT6A, CCT7, CCT8, CCZ1B, CD1B, CD1E, CD38, CD4, CD44, CDAN1,
CDC123, CDC20, CDC25A, CDC42BPA, CDC45, CDC5L, CDC6, CDCA2, CDCA4, CDCA5, CDCA7, CDIP1, CDK1, CDK4, CDK7, CDKN2C, CDR2, CEBPA, CEBPG, CEBPZ, CENPA, CENPH, CENPL, CENPN, CENPO,
CENPP, CENPU, CENPVL1, CENPVL2, CENPVL3, CENPW, CEP170, CEP41, CEP76, CEP85, CETN2, CFDP1, CHAF1A, CHAF1B, CHAMP1, CHCHD2, CHCHD3, CHCHD4, CHD7, CHEK2, CHKA, CHRNA3, CHST14, CHST15, CHUK,
CIAO2A, CIB2, CIP2A, CKAP5, CKS1B, CLASP2, CLIC1, CLIC4, CLNS1A, CLPX, CLSPN, CMSS1, CNBP, CNKSR2, CNOT1, CNOT11, CNOT9, COA3, COA7, COASY, COMMD4, COPRS, COPS3, COPS6, COQ6,
COX16, COX17, COX5A, COX7B, CPSF2, CPSF3, CRCP, CREM, CRK, CRLS1, CRYBG1, CSE1L, CSNK1G3, CSNK2A2, CSNK2B, CSTF1, CSTF2, CTCF, CTNNA1, CTNNAL1, CTNNB1, CTNNBL1, CTPS1, CUTA, CUTC,
CYB5A, CYB5B, CYCS, CYP1B1, DAAM1, DAD1, DARS2, DBF4, DBN1, DBNDD2, DCAF1, DCAF12, DCLRE1B, DCTN1, DCTPP1, DDI2, DDIAS, DDX1, DDX10, DDX18, DDX20, DDX24, DDX27, DDX39B, DDX3X,
DDX46, DDX47, DDX50, DDX56, DEK, DENND4A, DENND6A, DEPDC1, DEPDC1B, DESI2, DGUOK, DHCR24, DHX15, DHX29, DHX32, DHX33, DHX35, DHX8, DHX9, DIAPH1, DIAPH2, DIAPH3, DIS3L, DIXDC1, DKC1,
DLAT, DLGAP3, DLGAP5, DMAC1, DNA2, DNAJA1, DNAJA4, DNAJC15, DNAJC17, DNAJC2, DNAJC5, DNAJC7, DNAJC8, DNAJC9, DNPH1, DNTT, DNTTIP1, DNTTIP2, DONSON, DPAGT1, DPH2, DPH6, DPY19L1, DPY19L3, DSCC1,
DSN1, DTD1, DTL, DUS2, DUSP10, DUSP7, DUT, DYM, DYNC1LI2, DYNLL1, DYNLT3, E2F3, E2F6, E2F7, EARS2, EBNA1BP2, ECD, ECHS1, ECM1, ECT2, EFL1, EFTUD2, EID1, EIF2AK1, EIF2B3,
EIF2B4, EIF2S1, EIF2S2, EIF3D, EIF3J, EIF4A1, EIF4A3, EIF4G1, EIF5AL1, EIF6, ELAC1, ELAPOR2, ELAVL1, ELOVL4, ELP6, EMC4, EMD, EML4, EMP3, ENC1, ENGASE, ENOX1, ENSA, EPHB6, EPOR,
EPRS1, ERH, ERI2, ERLIN1, ESD, ETF1, ETFA, ETV5, EWSR1, EXO1, EXOC4, EXOC6, EXOSC1, EXOSC10, EXOSC7, EXOSC8, EXOSC9, EZR, FAF1, FAF2, FAM107B, FAM20B, FAM53C, FAM78B, FANCA,
FANCD2, FANCE, FANCI, FARSB, FBL, FBXO22, FBXO30, FBXO34, FBXO45, FBXO5, FDPS, FECH, FEM1B, FEN1, FGFR1, FIRRM, FKBP3, FKBP4, FLAD1, FLNB, FMN1, FNDC10, FOXRED2, FSTL1, FTL,
FUNDC2, FUS, FXYD2, FYRD1, FZD9, G3BP2, G6PC3, GALE, GALNT11, GALNT12, GALNT18, GAR1, GARIN5A, GARS1, GART, GAS2, GAS7, GATD3, GBE1, GCAT, GCHFR, GCLM, GDE1, GEMIN2, GEMIN4,
GET3, GFPT1, GGA2, GGCT, GID8, GINS1, GINS2, GINS3, GJD3, GK, GLB1L2, GLCCI1, GLCE, GLO1, GLOD4, GLP1R, GLRB, GLRX3, GLRX5, GLYR1, GMCL1, GMFB, GMNN, GMPS, GNAS,
GNB5, GNG4, GNL2, GNL3, GNPAT, GOLIM4, GOLM1, GON7, GOPC, GOT2, GPANK1, GPATCH4, GPD2, GPHN, GPKOW, GPN3, GPR160, GPS2, GRID1, GRN, GRPEL1, GRPEL2, GSE1, GSTCD, GSTM3,
GTF2F2, GTF2H4, GTF3A, GTF3C4, GTF3C5, GTF3C6, GTPBP4, GTSE1, GZF1, H2AZ1, H2AZ2, H3-3B, HACD2, HACD3, HAUS1, HAUS2, HAUS4, HAUS5, HAX1, HBS1L, HCCS, HCN3, HDAC2, HDDC2, HDGF,
HEATR1, HECTD1, HENMT1, HES6, HEY2, HIGD1A, HINT3, HIRA, HMGA2, HMGB1, HMGB2, HMGB3, HMGCR, HMGN1, HMGN2, HMGXB4, HNRNPA2B1, HNRNPA3, HNRNPC, HNRNPF, HNRNPK, HNRNPM, HNRNPR, HNRNPU, HPRT1,
HPS4, HROB, HS2ST1, HS3ST3B1, HSBP1, HSD17B10, HSD17B8, HSP90AA1, HSP90AB1, HSP90B1, HSPA13, HSPA14, HSPA4, HSPA5, HSPA9, HSPD1, HTATIP2, HTATSF1, HYAL2, HYOU1, IARS1, IARS2, ICE1, ICMT, ID2,
IDH3A, IDH3B, IER3IP1, IFI16, IFNGR2, IFRD1, IFT22, IGF2BP3, IGFBP4, IGLL1, IL26, IL7R, ILF2, ILF3, IMMT, IMPDH1, IMPDH2, ING3, INO80, INTS14, IPO4, IPO5, IPO9, IQCB1, IREB2,
ISG20L2, ISOC1, ITPRID2, ITPRIP, ITPRIPL1, IWS1, JADE3, JPT2, KARS1, KATNA1, KBTBD2, KBTBD6, KCMF1, KCNG3, KCTD20, KDELR2, KDM1A, KDM5B, KEAP1, KHDRBS1, KIAA1549, KIAA1671, KIF11, KIF15, KIF16B,
KIF20A, KIF23, KIF2C, KIF4A, KIF5B, KIF5C, KIFBP, KIFC1, KIRREL1, KLHL12, KLK1, KNL1, KNOP1, KNSTRN, KPNA2, KPNB1, LANCL2, LAP3, LAPTM4A, LAPTM4B, LARS1, LARS2, LBR, LDHD, LDLR,
LEO1, LEPROT, LMAN1, LMNB1, LMO4, LOC102724023, LONRF1, LRIG3, LRP12, LRP8, LRPPRC, LRR1, LRRC42, LRRC59, LSM14B, LSM4, LTV1, LYAR, LYST, MAD2L1, MAGI3, MAGOHB, MAIP1, MANEAL, MAP3K1,
MAPK6, MAPRE1, MAPRE3, MARCKSL1, MARS1, MARVELD1, MAT2A, MBD4, MCCC2, MCFD2, MCM10, MCM3, MCM6, MCM7, MCM8, MCMBP, MCTP1, MCUR1, MDH1, MDH2, MEA1, MED20, MED22, MED27, MED6,
MELK, MESD, METTL1, METTL17, METTL2B, MEX3A, MEX3C, MFN2, MGST3, MIB1, MICAL2, MICU1, MIMS2, MIS18A, MIURF, MKRN2, MLH1, MLLT11, MMUT, MND1, MORF4L1, MORF4L2, MPND, MRGBP, MRM3,
MRPL19, MRPL20, MRPL21, MRPL24, MRPL3, MRPL30, MRPL35, MRPL41, MRPL46, MRPL52, MRPL57, MRPL9, MRPS15, MRPS21, MRPS6, MRPS9, MRTO4, MSANTD3, MSH2, MSH6, MT2A, MTFR2, MTHFD1, MTHFD1L, MTHFD2,
MTREX, MTRR, MTSS2, MTX1, MTX3, MXI1, MYB, MYH10, MYL12B, MYL6, MYLIP, MZT1, NAA15, NAA50, NAE1, NAGA, NANP, NAPG, NARS1, NASP, NAT8, NBPF3, NBPF8, NCAPD3, NCAPG,
NCAPG2, NCAPH, NCBP1, NCKAP1, NCOR2, NDC1, NDC80, NDRG2, NDUFA6, NDUFA8, NDUFAB1, NDUFAF2, NDUFAF3, NDUFAF4, NDUFC1, NDUFS1, NDUFS2, NDUFS3, NDUFS5, NDUFS6, NDUFV2, NECTIN1, NEIL3, NEK2, NELFCD,
NELFE, NETO2, NEXMIF, NFATC3, NFE2L1, NFU1, NGRN, NIBAN1, NIP7, NIPSNAP2, NIPSNAP3A, NIT2, NLE1, NLN, NME1, NMT1, NOL10, NOL7, NOL8, NOLC1, NOM1, NOP16, NOP56, NOP58, NPM1,
NPM3, NPR2, NPTN, NQO2, NR1D2, NR2C2AP, NRBP1, NRDC, NSF, NSFL1C, NSMCE4A, NSUN2, NT5C2, NT5C3A, NTHL1, NUCKS1, NUDC, NUDCD1, NUDCD2, NUDT11, NUDT19, NUDT21, NUDT5, NUF2, NUP133,
NUP153, NUP155, NUP188, NUP205, NUP35, NUP43, NUP58, NUP88, NUP93, NUSAP1, NUTF2, OAT, OBI1, OBSL1, OGN, OIP5, OPN3, ORC3, OXCT1, PABPC4, PACSIN2, PAF1, PAICS, PAIP1, PAK1IP1,
PALS2, PANK1, PANX2, PAQR4, PARG, PARK7, PARL, PARP1, PARP2, PBDC1, PBRM1, PCBP1, PCBP3, PCCB, PCDHB11, PCK2, PCLAF, PCNA, PCOLCE2, PDAP1, PDCD5, PDCD6IP, PDCL3, PDE3B, PDGFC,
PDHA1, PDHB, PDIA3, PDIA4, PDIA6, PDIK1L, PDP2, PEA15, PEF1, PELI1, PELO, PER3, PFDN2, PFDN6, PFN2, PGRMC1, PHB1, PHF21B, PHF5A, PHF6, PHGDH, PHKA1, PHLPP1, PHTF1, PHYH,
PIGU, PIGW, PIK3AP1, PIK3R3, PIN4, PITHD1, PITPNA, PITPNB, PLAA, PLAG1, PLCB1, PLCB3, PLEKHA1, PLEKHA7, PLEKHG1, PLEKHH1, PLIN4, PLS1, PLXNB1, PMAIP1, PMEPA1, PMF1-BGLAP, PNMA8B, PNO1, POC1A,
PODXL, POFUT1, POGK, POGLUT2, POLA1, POLD2, POLD3, POLDIP2, POLE2, POLE3, POLR1A, POLR1B, POMGNT2, POMZP3, POP7, POU2F1, POU3F2, PPA1, PPIA, PPIB, PPIE, PPIF, PPIH, PPIL1, PPIP5K1,
PPM1E, PPM1G, PPM1L, PPP1R8, PPP2R1B, PPP3R1, PPP4R1, PPP5C, PPY, PRADC1, PRC1, PRDM13, PRDX1, PRDX2, PRDX3, PRDX4, PRELID1, PRELID3B, PRG2, PRIM2, PRKCZ, PRKD3, PRKDC, PRMT1, PRMT5,
PRMT6, PRNP, PRPF19, PRPF31, PRPF38B, PRPF4, PRPF6, PRPS1L1, PRPS2, PRXL2A, PSAT1, PSMA1, PSMA4, PSMA5, PSMA6, PSMA7, PSMB1, PSMB2, PSMB4, PSMB5, PSMB6, PSMB7, PSMB8, PSMB9, PSMC1,
PSMC2, PSMC3, PSMC3IP, PSMC4, PSMC5, PSMD1, PSMD11, PSMD13, PSMD14, PSMD2, PSMD3, PSMD4, PSMD7, PSMD8, PSME2, PSME3, PSME4, PSTPIP2, PTPN18, PTPN9, PTPRA, PTPRM, PTPRU, PTTG1IP, PUDP,
PUM2, PYCR1, PYM1, QRSL1, QSER1, QTRT2, RAB11A, RAB33B, RAB3GAP1, RACGAP1, RAD18, RAD23B, RAD51, RAD51AP1, RAD51D, RAD54L, RAG1, RAG2, RAI1, RAN, RANBP1, RANBP9, RAPGEF5, RASSF1, RBBP5,
RBBP7, RBBP8, RBBP9, RBFA, RBFOX2, RBM17, RBM3, RBM8A, RBMX2, RCAN2, RCC1, RCOR1, RDH14, RDX, REPS1, REXO5, RFC2, RFC3, RFC4, RFFL, RFWD3, RFX2, RFX5, RIBC2, RIMKLA,
RIOK1, RMI1, RMND5A, RNASE1, RNASE7, RNASEH1, RNASEH2B, RNF103-CHMP3, RNF181, RNF5, RNMT, RNPEP, RNPS1, RORB, RORC, RPA3, RPF1, RPF2, RPIA, RPL11, RPL35, RPL4, RPL7L1, RPN1, RPN2,
RPP40, RPRD1A, RPRD1B, RPS17, RRAD, RRM1, RRM2, RRN3, RRP12, RRP1B, RRP36, RRP9, RSL1D1, RSL24D1, RTCB, RTEL1, RTF1, RTF2, RTN4, RTRAF, RTTN, RUBCNL, RUVBL1, S100A10, S100A11,
SAAL1, SACK1D, SAE1, SALL2, SALL3, SAMM50, SARS1, SBDS, SCAF1, SCCPDH, SCML2, SCRN1, SDC3, SDE2, SDHA, SDHB, SEC11C, SEC13, SEC14L3, SEC23A, SEC23B, SEH1L, SELENOI, SEM1, SEPHS1,
SEPTIN11, SEPTIN3, SERBP1, SERF2, SERPINB9, SET, SETMAR, SF3A3, SF3B3, SF3B6, SFMBT1, SFMBT2, SFPQ, SHCBP1, SHMT1, SHQ1, SIGMAR1, SIRT1, SKA1, SKA2, SKA3, SKI, SKIC8, SKP1, SLBP,
SLC1A5, SLC25A11, SLC25A15, SLC25A17, SLC25A21, SLC25A37, SLC26A2, SLC35B1, SLC35D4, SLC38A3, SLC39A1, SLC39A6, SLC39A7, SLC39A8, SLC41A1, SLC44A1, SLC5A6, SLC6A6, SLC7A1, SLC7A11, SLC7A3, SLC9A7, SLF2, SLFN11, SLIRP,
SMAD3, SMAD4, SMARCA2, SMARCC1, SMC1A, SMC3, SMC6, SMIM13, SMIM15, SMYD3, SNAP23, SND1, SNRNP25, SNRNP40, SNRPA1, SNRPB, SNRPC, SNRPD2, SNRPD3, SNU13, SNW1, SNX1, SNX18, SNX5, SOAT1,
SOAT2, SOD1, SOD2, SORD, SORT1, SOX5, SPAG5, SPAG9, SPAST, SPC25, SPCS1, SPDL1, SPECC1L, SPRED1, SPRED2, SRMS, SRP14, SRP72, SRPK1, SRPK2, SRR, SRRD, SRSF1, SRSF2, SRSF3,
SRSF7, SRSF8, SS18L1, SSBP2, SSRP1, SSX2IP, STAC, STAMBP, STARD7, STAU1, STEEP1, STIP1, STK26, STK32B, STMN1, STOML2, STS, STT3A, STX1A, STXBP5L, SUCLA2, SUCLG1, SUCLG2, SUMO2, SUPT16H,
SUPV3L1, SURF2, SURF6, SUV39H2, SYNCRIP, TADA1, TADA2A, TAF15, TAF1A, TAGLN2, TALDO1, TANC1, TARDBP, TASOR2, TASP1, TBC1D8, TBCA, TBCB, TBL2, TBX18, TBX20, TCEAL4, TCEAL9, TCF12, TCF19,
TCFL5, TCHH, TCP1, TDP1, TEAD1, TENT5C, TES, TEX10, TEX19, TEX30, TFAM, TFDP1, TFDP2, TFRC, THOC1, THUMPD2, THUMPD3, TIAM1, TICRR, TIMCC, TIMM21, TIMM23, TIMM44, TIMP1, TIMP2,
TK1, TLE4, TM9SF4, TMCO4, TMED8, TMEM106C, TMEM11, TMEM141, TMEM214, TMEM231, TMEM245, TMEM50A, TMEM54, TMEM97, TMSB15B, TMX4, TNNI3, TNPO1, TNPO3, TOMM22, TOMM5, TOMM6, TOMM70, TOP1, TOP2A,
TOP2B, TOX4, TP53BP1, TPD52L2, TPGS2, TPX2, TRAF4, TRAM2, TRAP1, TRIM26, TRIM44, TRIP13, TRMT1L, TRMT6, TRMT61B, TSG101, TSHZ3, TSKU, TSLIG3B, TSPAN3, TSPAN6, TSPYL1, TSR1, TTC4, TTC8,
TTF1, TTF2, TTI1, TTK, TTLL4, TUBA1A, TUBB, TUBB6, TUBGCP3, TUBGCP4, TUFM, TWNK, TXN2, TXNDC12, TXNDC5, TXNL4A, TXNRD1, TXNRD3, TYMS, U2AF1, UAP1, UBE2A, UBE2C, UBE2E3, UBE2G2,
UBE2I, UBE2J1, UBE2T, UBQLN1, UBR7, UCK2, UEVLD, UHRF1, ULBP1, UMPS, UNC13B, UNG, UPF2, UPF3B, UQCR10, UQCRC1, UQCRC2, UQCRH, UQCRQ, URB2, URI1, USP1, USP14, USP24, USP32,
USP37, USP39, USP49, USP51, UTP11, UTP18, UXT, VAPB, VBP1, VCL, VCP, VDAC1, VIM, VKORC1L1, VPS35, VRK1, VTA1, WARS1, WDCP, WDHD1, WDR12, WDR3, WDR4, WDR43, WDR46,
WDR48, WDR5, WDR62, WDR75, WDR76, WDR77, WEE1, WRAP73, XPO4, XPO5, XPO7, XPOT, XRCC5, XRCC6, XRN2, XTBD1, YARS1, YIF1B, YME1L1, YRDC, YTHDF1, YWHAE, YWHAG, YWHAH, YWHAQ,
ZBTB34, ZCCHC2, ZDHHC13, ZEB2, ZFP91, ZIC2, ZMPSTE24, ZMYND19, ZMYND8, ZNF106, ZNF232, ZNF239, ZNF469, ZNF488, ZNF574, ZNF592, ZNF593, ZNF629, ZNF689, ZNF853, ZNHIT3, ZNRF2, ZNRF3, ZSWIM6, ZWINT

Gene list: GSE182680,GSE182683 7 V 8 DEXAMETHASONE HUMAN
Study: GSE182680, GSE182683
